CPC006 A375 6H-fk506-22.2
Homo sapiens, Enrichr library LINCS L1000 Chem Pert

Set type: genes differentially expressed after treatment with a drug or compound
Resource: https://clue.io/

Up-regulated or higher (18):
- ADH5 (alcohol dehydrogenase 5 (class III), chi polypeptide)
- AKR1C3 (aldo-keto reductase family 1 member C3)
- AP2S1 (adaptor related protein complex 2 subunit sigma 1)
- BCLAF1 (BCL2 associated transcription factor 1)
- C5 (complement C5)
- CCDC59 (coiled-coil domain containing 59)
- COPZ2 (coat protein complex I subunit zeta 2)
- ELAC2 (elaC ribonuclease Z 2)
- EPOR (erythropoietin receptor)
- FBXO9 (F-box protein 9)
- HNF4G (hepatocyte nuclear factor 4 gamma)
- IGHM (immunoglobulin heavy constant mu)
- JPT2 (Jupiter microtubule associated homolog 2)
- MAIP1 (matrix AAA peptidase interacting protein 1)
- MELK (maternal embryonic leucine zipper kinase)
- MNAT1 (MNAT1 component of CDK activating kinase)
- PRCP (prolylcarboxypeptidase)
- PTK2B (protein tyrosine kinase 2 beta)

Down-regulated or lower (5):
ARHGAP32, EIF5A, HCN2, LINC01565, PVR
